CPC014 ASC 24H-BRD-K64857848-10.0
Homo sapiens, Enrichr library LINCS L1000 Chem Pert

Set type: genes differentially expressed after treatment with a drug or compound
Resource: https://clue.io/

Up-regulated or higher (60):
ABCA1, ALDOB, ANK2, AP3S2, API5, APOC1, ARG2, ARHGAP6, ARID3B, ARMH3, ASPN, ATXN7L1, BAX, BIN3-IT1, BRD3OS, CACNB1, CAMSAP1, CAPG, CASKIN2, CBX8, CCL11, CD81, CDADC1, CDH4, CEP135,
CEP85, CHMP4A, CMAS, CTRB2, CYSLTR2, DDB1, DDX31, DR1, ENDOU, EP300, FZD1, GJD2, GNG13, GPC1, HLTF, IGHM, ITGB5, ITGB6, KCNK1, LPAR2, LSM14A, MISP, NPM1, OGFRL1, PNP,
PPP2R5D, PSME1, PTPN6, PTPRF, RAD50, SMC1A, SYNGR3, TAF1A, TCP10L, ZNF862

Down-regulated or lower (76):
ADSS2, AIMP2, AKT1, AMD1, ARHGAP33, ATOX1, BAD, C2, CA5BP1, CASP2, CASP6, CDKN2D, CEP68, CEP72, CHRNA6, CITED2, CLU, CTSE, DBI, DDX4, DUSP26, ENSA, FGF14, GDI2, GM2A,
GOSR2, HBB, HBS1L, HTR3A, ITCH, ITGB3BP, JPT2, LAGE3, LAMP5, LIMCH1, LRP3, MAPK9, MIA2, MOG, MYL9, NALF2, NPEPL1, NRIP1, PDE4DIP, PKLR, PLEKHH3, PPIL2, PPP1R7, PPP2R3C, PRX,
RREB1, SLC30A10, SLC38A6, SPINK2, SRC, STAT5B, TGFB1, TIMM17B, TOP2A, TRPM3, UBE3B, UBR7, ZC3H7B, ZNF329, ZNF783, ZNF787, ZNF79, ZNHIT2, ZNHIT3, ZNHIT6, ZPBP, ZRSR2, ZSCAN12, ZSCAN16, ZYX,
ZZEF1
